BRD-K10501200
Homo sapiens, Harmonizome dataset LINCS L1000 CMAP Chemical Perturbation Consensus Signatures

Set type: small molecule perturbation
Association: gene-small molecule associations by differential expression of gene following small molecule perturbation
Measurement: gene expression by L1000 assay

Increased expression (3):
- DNAI2 (dynein axonemal intermediate chain 2)
- R3HCC1 (R3H domain and coiled-coil containing 1)
- GBX1 (gastrulation brain homeobox 1)

Decreased expression (4):
DNAJA3, GORASP2, COBLL1, MREG
